Organism: Homo sapiens
Source: Harmonizome dataset Tahoe Therapeutics Tahoe 100M Perturbation Atlas
Set type: drug perturbation
Association: gene-drug perturbation associations by differential expression of gene following drug perturbation
Measurement: gene expression by RNA-seq

Increased expression (100):
HSP90B1 GAPDH MYH9 ASPH APOL1 TMSB10 SPTBN1 ENO1 TNIP1 APLP2 LAMC2 MT2A IFI27 LAMA4 KRT19 PTMA ATP1B1 VIM RPS3 DST HSPA5 B2M RPL37A IFI6 CALR
RPL19 LOC112694756 RPS8 FTL TXNIP LCN2 DCBLD2 PKM APP RPS12 EZR TGM2 MYL6 RPS29 PPP1R15A RPLP1 AKAP12 AREG ISG15 RPS27 RNF213 BNIP3 SFTPA2 RPS27A HLA-B
MKNK2 DSPP STAT1 LDHA HSP90AB1 TOP2A MKI67 SRRM2 TPM3 HYOU1 CYBA TM4SF1 ACTN1 PDIA4 ITGA2 IFIT3 RPL11 RRBP1 NFE2L1 RPS17 MMP7 S100A10 DSG2 LMNA PLEC
PFKFB3 TMSB4X IFIT2 H1-0 PDIA3 CANX RPL35 ANGPTL4 AHNAK CD44 RPS19 APOL2 VEGFA CALM1 RACK1 CD2AP HNRNPA2B1 LOC102724023 HNRNPA1 MSN PDIA6 EEF1G RPL28 TPI1 AHNAK2

Decreased expression (100):
ERO1A, DTNA, RAB7A, IGFBP3, FHIP1A, SAMD4A, PARD3, SCD, MCU, CP, HMGA1, RBPJ, HNRNPC, F3, UBE2H, RCOR1, NUMB, RABGEF1, FUT8, SMURF1, GRB10, SPAG9, SESTD1, KDM5B, STRN3,
FOXO3, JUP, SLC5A3, PICALM, GPRC5A, TSC22D2, HELZ, GNB1, RPL35A, PATJ, FBXO11, SEC31A, WIPF2, BLZF1, GNAS, FOSL1, ARIH1, GLS2, DENND4A, ITCH, MUC5AC, KANSL1, SEC24A, KDM2A, CD55,
PLS3, GFPT1, PPP1R13B, POLR2A, TIMP2, TMEM165, POTEF, ERBIN, NT5C2, SRP54, SEMA3A, PTPN12, MON2, RAP1B, HMGCS1, CLIC4, COG5, KMT2C, SLMAP, ZFAND3, NPC1, NPAS2, NPEPPS, WAC, CERT1,
MEF2A, RAPGEF2, FBXL20, RASA2, MICU1, PCBP2, CDC73, PPARD, KDM6A, VCL, TTC3, UGCG, PIAS1, CAMK1D, USP15, RAB11FIP1, RAB6A, MUC16, TAOK1, TRAF3, RAB3GAP1, ATOSA, PRKCA, MARCHF6, NUP58

Gene set: Minodronic acid_CFPAC-1
Minodronic acid perturbation in CFPAC-1 cell line (Tahoe Therapeutics)
